CPC006 A549 6H-BRD-K41859756-10.0
Homo sapiens, Enrichr library LINCS L1000 Chem Pert

Set type: genes differentially expressed after treatment with a drug or compound
Resource: https://clue.io/

Up-regulated or higher (146):
- ABHD4 (abhydrolase domain containing 4, N-acyl phospholipase B)
- ACAP1 (ArfGAP with coiled-coil, ankyrin repeat and PH domains 1)
- ACP1 (acid phosphatase 1)
- ACTN2 (actinin alpha 2)
- ADAM10 (ADAM metallopeptidase domain 10)
- ADH1B (alcohol dehydrogenase 1B (class I), beta polypeptide)
- ADH5 (alcohol dehydrogenase 5 (class III), chi polypeptide)
- AGPAT5 (1-acylglycerol-3-phosphate O-acyltransferase 5)
- AHSA1 (activator of HSP90 ATPase activity 1)
- AMOT (angiomotin)
- ARID5A (AT-rich interaction domain 5A)
- ASMTL (acetylserotonin O-methyltransferase like)
- ASRGL1 (asparaginase and isoaspartyl peptidase 1)
- ASS1 (argininosuccinate synthase 1)
- ATP11B (ATPase phospholipid transporting 11B (putative))
- ATP2C1 (ATPase secretory pathway Ca2+ transporting 1)
- AURKA (aurora kinase A)
- BBLN (bublin coiled coil protein)
- BIRC2 (baculoviral IAP repeat containing 2)
- BSPRY (B-box and SPRY domain containing)
- BUB1 (BUB1 mitotic checkpoint serine/threonine kinase)
- C1orf56 (chromosome 1 open reading frame 56)
- C2CD5 (C2 calcium dependent domain containing 5)
- CASP1 (caspase 1)
- CASP8 (caspase 8)
- CCL25 (C-C motif chemokine ligand 25)
- CD40 (CD40 molecule)
- CENPC (centromere protein C)
- CEP104 (centrosomal protein 104)
- CFAP410 (cilia and flagella associated protein 410)
- CFLAR (CASP8 and FADD like apoptosis regulator)
- CHST5 (carbohydrate sulfotransferase 5)
- CNTN1 (contactin 1)
- COL8A2 (collagen type VIII alpha 2 chain)
- COPS7A (COP9 signalosome subunit 7A)
- COQ8A (coenzyme Q8A)
- CORIN (corin, serine peptidase)
- CROCC (ciliary rootlet coiled-coil, rootletin)
- CRTAP (cartilage associated protein)
- CSHL1 (chorionic somatomammotropin hormone like 1)
- CYP2W1 (cytochrome P450 family 2 subfamily W member 1)
- CZIB (CXXC motif containing zinc binding protein)
- DAG1 (dystroglycan 1)
- DCAF10 (DDB1 and CUL4 associated factor 10)
- DICER1 (dicer 1, ribonuclease III)
- DNMT3L (DNA methyltransferase 3 like)
- DRD2 (dopamine receptor D2)
- EDA (ectodysplasin A)
- EDA2R (ectodysplasin A2 receptor)
- ELF5 (E74 like ETS transcription factor 5)
- EML3 (EMAP like 3)
- ENSA (endosulfine alpha)
- ENTPD1 (ectonucleoside triphosphate diphosphohydrolase 1)
- EPAS1 (endothelial PAS domain protein 1)
- EPN2 (epsin 2)
- EPOR (erythropoietin receptor)
- ERC2 (ELKS/RAB6-interacting/CAST family member 2)
- ESR2 (estrogen receptor 2)
- ETV5 (ETS variant transcription factor 5)
- FAM163A (family with sequence similarity 163 member A)
- FAM20B (FAM20B glycosaminoglycan xylosylkinase)
- FBN1 (fibrillin 1)
- FRS3 (fibroblast growth factor receptor substrate 3)
- FSCN1 (fascin actin-bundling protein 1)
- GADD45A (growth arrest and DNA damage inducible alpha)
- GDI2 (GDP dissociation inhibitor 2)
- GPR12 (G protein-coupled receptor 12)
- GPR31 (G protein-coupled receptor 31)
- GPRASP1 (G protein-coupled receptor associated sorting protein 1)
- GRID2 (glutamate ionotropic receptor delta type subunit 2)
- GYG1 (glycogenin 1)
- HBEGF (heparin binding EGF like growth factor)
- HEPH (hephaestin)
- HSD17B11 (hydroxysteroid 17-beta dehydrogenase 11)
- HSP90B1 (heat shock protein 90 beta family member 1)
- HSPH1 (heat shock protein family H (Hsp110) member 1)
- IGHM (immunoglobulin heavy constant mu)
- JUN (Jun proto-oncogene, AP-1 transcription factor subunit)
- KLHL21 (kelch like family member 21)
- LOXL1 (lysyl oxidase like 1)
- MAIP1 (matrix AAA peptidase interacting protein 1)
- MCOLN1 (mucolipin TRP cation channel 1)
- MELK (maternal embryonic leucine zipper kinase)
- MNAT1 (MNAT1 component of CDK activating kinase)
- MVB12B (multivesicular body subunit 12B)
- NREP (neuronal regeneration related protein)
- OSER1 (oxidative stress responsive serine rich 1)
- PHGDH (phosphoglycerate dehydrogenase)
- PLS1 (plastin 1)
- PLSCR2 (phospholipid scramblase 2)
- PLSCR4 (phospholipid scramblase 4)
- PLVAP (plasmalemma vesicle associated protein)
- PLXDC1 (plexin domain containing 1)
- PLXNA1 (plexin A1)
- PLXNB1 (plexin B1)
- PODXL (podocalyxin like)
- POLR2J (RNA polymerase II subunit J)
- POLR3F (RNA polymerase III subunit F)
- POP5 (POP5 ribonuclease P/MRP subunit)
- PPP1R14B (protein phosphatase 1 regulatory inhibitor subunit 14B)
- PRB1 (proline rich protein BstNI subfamily 1)
- PRCP (prolylcarboxypeptidase)
- PRKAG2 (protein kinase AMP-activated non-catalytic subunit gamma 2)
- PRX (periaxin)
- RFPL2 (ret finger protein like 2)
- RFX1 (regulatory factor X1)
- RIMS2 (regulating synaptic membrane exocytosis 2)
- RITA1 (RBPJ interacting and tubulin associated 1)
- RNASEH2A (ribonuclease H2 subunit A)
- RPA2 (replication protein A2)
- RPL18 (ribosomal protein L18)
- RPL31 (ribosomal protein L31)
- SERPINB13 (serpin family B member 13)
- SERPINB3 (serpin family B member 3)
- SIKE1 (suppressor of IKBKE 1)
- SIRT3 (sirtuin 3)
- SLC22A1 (solute carrier family 22 member 1)
- SLC22A5 (solute carrier family 22 member 5)
- SLC29A1 (solute carrier family 29 member 1 (Augustine blood group))
- SLC30A10 (solute carrier family 30 member 10)
- SLC35E2A (solute carrier family 35 member E2A (pseudogene))
- SLC38A6 (solute carrier family 38 member 6)
- SLC38A7 (solute carrier family 38 member 7)
- SLC3A2 (solute carrier family 3 member 2)
- SMARCD2 (SWI/SNF related BAF chromatin remodeling complex subunit D2)
- SNAPC3 (small nuclear RNA activating complex polypeptide 3)
- SNCA (synuclein alpha)
- SOD2 (superoxide dismutase 2)
- SPINK2 (serine peptidase inhibitor Kazal type 2)
- SPN (sialophorin)
- SPPL2B (signal peptide peptidase like 2B)
- SQLE (squalene epoxidase)
- SRGN (serglycin)
- SRPK3 (SRSF protein kinase 3)
- SSBP2 (single stranded DNA binding protein 2)
- SSTR3 (somatostatin receptor 3)
- STIMATE (STIM activating enhancer)
- THAP11 (THAP domain containing 11)
- TMEM39B (transmembrane protein 39B)
- TOPBP1 (DNA topoisomerase II binding protein 1)
- TPM1 (tropomyosin 1)
- VEGFA (vascular endothelial growth factor A)
- ZC3H7B (zinc finger CCCH-type containing 7B)
- ZNF586 (zinc finger protein 586)
- ZWINT (ZW10 interacting kinetochore protein)
- ZXDB (zinc finger X-linked duplicated B)

Down-regulated or lower (44):
- IPO7 (importin 7)
- ASB8 (ankyrin repeat and SOCS box containing 8)
- ANAPC5 (anaphase promoting complex subunit 5)
- NRAS (NRAS proto-oncogene, GTPase)
- KIAA0319L (KIAA0319 like)
- DNAL4 (dynein axonemal light chain 4)
- COX7A2 (cytochrome c oxidase subunit 7A2)
- MTCL1 (microtubule crosslinking factor 1)
- ACAA2 (acetyl-CoA acyltransferase 2)
- ATP6V0A1 (ATPase H+ transporting V0 subunit a1)
- ITCH (itchy E3 ubiquitin protein ligase)
- ARID5B (AT-rich interaction domain 5B)
- NR3C2 (nuclear receptor subfamily 3 group C member 2)
- ZSCAN12 (zinc finger and SCAN domain containing 12)
- CMAS (cytidine monophosphate N-acetylneuraminic acid synthetase)
- NR4A3 (nuclear receptor subfamily 4 group A member 3)
- AGPAT4 (1-acylglycerol-3-phosphate O-acyltransferase 4)
- ALX3 (ALX homeobox 3)
- TFAP2A (transcription factor AP-2 alpha)
- XBP1 (X-box binding protein 1)
- FEZ2 (fasciculation and elongation protein zeta 2)
- COPS8 (COP9 signalosome subunit 8)
- ACSBG1 (acyl-CoA synthetase bubblegum family member 1)
- LINC01565 (long independently transcribed non-coding RNA 1565)
- NR3C1 (nuclear receptor subfamily 3 group C member 1)
- RAB3GAP2 (RAB3 GTPase activating non-catalytic protein subunit 2)
- ADAR (adenosine deaminase RNA specific)
- TMEM97 (transmembrane protein 97)
- H2BC5 (H2B clustered histone 5)
- DPT (dermatopontin)
- DDX27 (DEAD-box helicase 27)
- COPZ1 (coat protein complex I subunit zeta 1)
- IL17RC (interleukin 17 receptor C)
- NPFF (neuropeptide FF-amide peptide precursor)
- AMDHD2 (amidohydrolase domain containing 2)
- ECPAS (Ecm29 proteasome adaptor and scaffold)
- MFNG (MFNG O-fucosylpeptide 3-beta-N-acetylglucosaminyltransferase)
- PROS1 (protein S)
- NOS3 (nitric oxide synthase 3)
- GABRR2 (gamma-aminobutyric acid type A receptor subunit rho2)
- CARMIL1 (capping protein regulator and myosin 1 linker 1)
- HUS1 (HUS1 checkpoint clamp component)
- SH3BP5 (SH3 domain binding protein 5)
- ATP2B1 (ATPase plasma membrane Ca2+ transporting 1)
